# Corresponding Azd4573 Mcl-1 Hematological GSE129012 1

Organism: Homo sapiens
Source: Enrichr library RNAseq Automatic GEO Signatures Human
Set type: genes differentially expressed between conditions of a GEO RNA-seq study

Up-regulated or higher (250):
ABCA2, AC010970.2, AC108448.2, ACACA, ADAM9, ADAMTSL4, AGER, AGR2, AGXT2, AIG1, ALDH18A1, ALS2CL, ANKRD30BL, ANTXR1, APLP2, APMAP, APOA1, APP, ARHGEF33, ARMH3, ARSD, ASIC1, ASIC3, ATP6AP2, ATP8A1,
B2M, BACE2, BARHL1, BCAP31, BCAS1, BRD9, C20orf204, CA12, CA14, CAP2, CARNS1, CCN2, CCN3, CD226, CD59, CD63, CD99, CDHR5, CDK5RAP3, CEMP1, CENATAC, COL12A1, COL4A5, COL5A1, COXFA4,
CPE, CRTC1, CSPG5, CTB-50L17.14, CTC-429P9.4, CTD-2318O12.1, CTSK, CUX1, CYFIP1, CYP2D7, CYP4F23P, DAD1, DDOST, DDX39B, DDX50P2, DHTKD1, DIPK2B, DLC1, DNAAF9, DNASE2, DOCK1, DSCAM, DYM, EEF1GP4, EGR1,
EIF3L, EIF4G3, EMC4, EMX1, ERGIC1, ERGIC3, ERLIN2, ERMP1, ERP29, FANCA, FBXW10B, FBXW8, FKBP9, FLNB, FRZB, FUCA2, GAB2, GANAB, GGH, GLB1, GM2A, GNG7, GNRH2, GOLGA6B, GOLM1,
GPR107, GPR143, GPR25, GREB1, HLA-V, HTRA1, IDUA, IMPG1, ITFG1, ITGA2B, ITGB1, JAK1, KDELR1, KIFC2, KL, KLF6, KRT18, LAMB1, LAMC1, LAPTM4B, LMNTD2, LRBA, LRGUK, LRRC17, LTB4R,
MAGED2, MAMDC4, MAP4, MAP4K1, MED12L, MEST, MROH1, MSANTD1, MSH5, MSH5-SAPCD1, MSI2, MSTN, MT-ATP6, MT-ATP8, MT-CO1, MT-CO2, MT-CO3, MT-CYB, MT-ND1, MT-ND2, MT-ND3, MT-ND4, MT-ND4L, MT-ND5, MT-ND6,
MTATP6P1, MTND1P23, MUC6, MYOF, NACA2, NBEAL2, NCF1, NDUFB9, NOMO1, NOS1AP, NPC2, NR3C2, NRN1, OS9, OXCT1, PAM, PAQR6, PARVA, PDE10A, PDIA2, PDIA3, PDIA6, PET100, PGGHG, PI4KA,
PIP5KL1, PLIN4, PLIN5, PLP2, PLXDC2, POLA1, PPAN-P2RY11, PPIC, PPT1, PRCP, PRDX4, PRMT1P1, PRSS23, PSAP, PSMC1P7, QARS, RALGAPA2, RHBDL1, RP11-159D12.5, RP11-188C12.2, RP11-546B8.6, RP11-551L14.8, RP11-599J14.2, RP11-5A19.5, RP5-1049G16.4,
RPN2, RTEL1, RTEL1-TNFRSF6B, RTN3, SCD, SCGN, SCPEP1, SEC11A, SEL1L3, SFXN2, SH2D1B, SIAE, SLC39A11, SLC50A1, SLC66A3, SLC7A5P1, SLFNL1, SMARCC1, SMG1P2, SPCS1, SPG7, SPTB, SRRM4, SSPOP, SSR2,
ST3GAL4, STK11IP, STX16-NPEPL1, SUCLG2, SV2A, TBC1D10C, TBC1D5, TEN1-CDK3, TGFBI, TMBIM6, TMED10, TMEM14C, TMEM245, TMEM258, TMEM87A, TNF, TNRC18P1, TPSB2, TRIO, TUFT1, TXNDC12, ULK3, VWA8, ZAR1, ZC3H12A

Down-regulated or lower (250):
AHDC1, AJUBA, AKIRIN2, ALKBH4, ANKRD54, AP5B1, ASB7, AUNIP, AVPI1, B3GNT2, BAG5, BCAR1, BLOC1S3, BMP4, BORCS6, BRD2, BRF2, C3orf38, C6orf47, CASKIN2, CBX8, CCDC174, CCDC71, CCNF, CCNL1,
CDC25A, CDC42EP2, CDC42EP4, CDCA4, CDKN2AIP, CDR2L, CEBPA, CEBPB, CENPA, CENPBD1P, CKS2, CLK1, CLK4, CLP1, CLUHP3, CMTR2, CREBZF, CSTF1, CTTNBP2NL, DCLRE1B, DDIT3, DDX20, DDX28, DEDD2, DKK1,
DLX3, DNAAF2, DNAJB1, DNAJB9, EFNA4, EIF4A2, EIF4ENIF1, EPC1, EPHB3, EXOC8, FADD, FAM110A, FAM110C, FAM43A, FBXL12, FBXL14, FBXO34, FBXO46, FEM1A, FJX1, FLCN, FRAT1, GATA2, GATA6, GCC1,
GRPEL2, GTF3C4, GZF1, HASPIN, HEXIM1, HILPDA, HJURP, HOMEZ, HPS6, HROB, HYLS1, IFRD1, ING1, INTS5, INTS6, IRS1, IRX2, IRX3, ITPKC, JRK, KBTBD6, KBTBD7, KCTD2, KDF1, KHDC4,
KLHL25, KLHL26, KLHL9, LCMT2, MAD2L1BP, MAFB, MAPK7, MAT2A, MED17, MED18, MIEF1, MIEF2, MPHOSPH10, MSL2, MSX2, MTF1, MTNAP1, MUL1, MYLIP, NANP, NGDN, NSMCE3, NXT1, OGFR, OSR2,
OTUD1, PALB2, PATZ1, PCGF1, PDP1, PELO, PHF12, PHF13, PHF23, PLAGL2, PLEKHF2, PLEKHG3, PNRC1, PPP1R10, PPP1R3D, PYGO2, RAB6C, RHOV, RIOX1, RND3, RNF113A, RNF139, RNF19B, RNF25, RPP38,
RSBN1, RSRP1, RTL10, RUNDC1, SACK1G, SALL2, SIAH1, SNIP1, SOCS3, SOWAHC, SOX11, SOX4, SPATA2, SPATA2L, SPEN, TADA1, TBCC, TEF, TENT5B, TGIF2, TICRR, TIFA, TRIM13, TRIM27, TRIM32,
TSC22D1, TSPYL3, TXLNA, TYW2, UFSP1, UQCC4, URGCP, USP42, VCPIP1, WDCP, WDR5B, WDR89, YTHDF1, YTHDF2, ZBED5, ZBTB34, ZBTB48, ZBTB6, ZC3H10, ZC3H4, ZCCHC8, ZFAND5, ZFP36L2, ZFP62, ZNF12,
ZNF133, ZNF134, ZNF165, ZNF174, ZNF227, ZNF263, ZNF281, ZNF282, ZNF3, ZNF302, ZNF304, ZNF317, ZNF322, ZNF397, ZNF398, ZNF410, ZNF436, ZNF48, ZNF510, ZNF526, ZNF579, ZNF594, ZNF597, ZNF606, ZNF609,
ZNF620, ZNF622, ZNF623, ZNF627, ZNF646, ZNF668, ZNF689, ZNF696, ZNF724, ZNF764, ZNF766, ZNF772, ZNF776, ZNF785, ZNF791, ZNF830, ZNF84, ZNF879, ZNFX1, ZSCAN25, ZSCAN26, ZSCAN29, ZSCAN9, ZSWIM1, ZSWIM3

Study: GSE129012
